Organism: Homo sapiens
Source: Enrichr library LINCS L1000 Chem Pert
Set type: genes differentially expressed after treatment with a drug or compound
Resource: https://clue.io/

Up-regulated or higher (141):
- ABCA1 (ATP binding cassette subfamily A member 1)
- ACSL3 (acyl-CoA synthetase long chain family member 3)
- ADA2 (adenosine deaminase 2)
- ADM (adrenomedullin)
- AKR1C1 (aldo-keto reductase family 1 member C1)
- AKR1C2 (aldo-keto reductase family 1 member C2)
- AKR1C3 (aldo-keto reductase family 1 member C3)
- ALDOC (aldolase, fructose-bisphosphate C)
- AP3D1 (adaptor related protein complex 3 subunit delta 1)
- ATP2B1 (ATPase plasma membrane Ca2+ transporting 1)
- ATP6V0D1 (ATPase H+ transporting V0 subunit d1)
- ATP6V0E1 (ATPase H+ transporting V0 subunit e1)
- ATP6V1D (ATPase H+ transporting V1 subunit D)
- ATP6V1G1 (ATPase H+ transporting V1 subunit G1)
- BBOX1 (gamma-butyrobetaine hydroxylase 1)
- BEX3 (brain expressed X-linked 3)
- BNIP3 (BCL2 interacting protein 3)
- BNIP3L (BCL2 interacting protein 3 like)
- BRD2 (bromodomain containing 2)
- BRD4 (bromodomain containing 4)
- BTG1 (BTG anti-proliferation factor 1)
- CALM1 (calmodulin 1)
- CAV1 (caveolin 1)
- CCND2 (cyclin D2)
- CCNG2 (cyclin G2)
- CD36 (CD36 molecule (CD36 blood group))
- CDKN1A (cyclin dependent kinase inhibitor 1A)
- CDKN1C (cyclin dependent kinase inhibitor 1C)
- CEMIP2 (cell migration inducing hyaluronidase 2)
- CIRBP (cold inducible RNA binding protein)
- CORO1C (coronin 1C)
- COXFA4L2 (cytochrome c oxidase hypoxia associated subunit FA4L2)
- CTSB (cathepsin B)
- CTSL (cathepsin L)
- EDNRB (endothelin receptor type B)
- EFNB2 (ephrin B2)
- ENPP2 (ectonucleotide pyrophosphatase/phosphodiesterase 2)
- EPS8 (EGFR pathway substrate 8, signaling adaptor)
- FDFT1 (farnesyl-diphosphate farnesyltransferase 1)
- FOLR1 (folate receptor alpha)
- FOXN3 (forkhead box N3)
- G6PD (glucose-6-phosphate dehydrogenase)
- GAA (alpha glucosidase)
- GABARAPL1 (GABA type A receptor associated protein like 1)
- GLDC (glycine decarboxylase)
- GM2A (ganglioside GM2 activator)
- GNAI2 (G protein subunit alpha i2)
- GOLGA8H (golgin A8 family member H)
- GRN (granulin precursor)
- GSTA4 (glutathione S-transferase alpha 4)
- H1-2 (H1.2 linker histone, cluster member)
- H2AC11 (H2A clustered histone 11)
- H2AC25 (H2A clustered histone 25)
- H2AC6 (H2A clustered histone 6)
- H2BC12 (H2B clustered histone 12)
- H2BC12L (H2B clustered histone 12 like)
- H2BC21 (H2B clustered histone 21)
- H2BC4 (H2B clustered histone 4)
- H2BC5 (H2B clustered histone 5)
- H2BC6 (H2B clustered histone 6)
- H2BC7 (H2B clustered histone 7)
- H3C10 (H3 clustered histone 10)
- H4C8 (H4 clustered histone 8)
- HACD1 (3-hydroxyacyl-CoA dehydratase 1)
- HEXIM1 (HEXIM P-TEFb complex subunit 1)
- HILPDA (hypoxia inducible lipid droplet associated)
- HLA-DQA1 (major histocompatibility complex, class II, DQ alpha 1)
- HMOX1 (heme oxygenase 1)
- HSPA2 (heat shock protein family A (Hsp70) member 2)
- IER5 (immediate early response 5)
- IFI6 (interferon alpha inducible protein 6)
- IFITM1 (interferon induced transmembrane protein 1)
- IL13RA2 (interleukin 13 receptor subunit alpha 2)
- IL2RG (interleukin 2 receptor subunit gamma)
- IRS2 (insulin receptor substrate 2)
- JARID2 (jumonji and AT-rich interaction domain containing 2)
- KDM3A (lysine demethylase 3A)
- KIF2C (kinesin family member 2C)
- LAMP2 (lysosome associated membrane protein 2)
- LAMP3 (lysosome associated membrane protein 3)
- LGMN (legumain)
- MAGEA4 (MAGE family member A4)
- MAN1A1 (mannosidase alpha class 1A member 1)
- MAP1LC3B (microtubule associated protein 1 light chain 3 beta)
- MAPKAPK2 (MAPK activated protein kinase 2)
- MDFIC (MyoD family inhibitor domain containing)
- MMP3 (matrix metallopeptidase 3)
- NBPF10 (NBPF member 10)
- NEBL (nebulette)
- NLRP2 (NLR family pyrin domain containing 2)
- NMB (neuromedin B)
- NPL (N-acetylneuraminate pyruvate lyase)
- NR4A3 (nuclear receptor subfamily 4 group A member 3)
- PCDH17 (protocadherin 17)
- PCDH9 (protocadherin 9)
- PECAM1 (platelet and endothelial cell adhesion molecule 1)
- PIK3R3 (phosphoinositide-3-kinase regulatory subunit 3)
- PLIN2 (perilipin 2)
- POSTN (periostin)
- PRAME (PRAME nuclear receptor transcriptional regulator)
- PTPN12 (protein tyrosine phosphatase non-receptor type 12)
- PTPN6 (protein tyrosine phosphatase non-receptor type 6)
- RAMP1 (receptor activity modifying protein 1)
- RBBP6 (RB binding protein 6, ubiquitin ligase)
- RBP1 (retinol binding protein 1)
- ROBO1 (roundabout guidance receptor 1)
- RRAGC (Ras related GTP binding C)
- RSRP1 (arginine and serine rich protein 1)
- RXYLT1 (ribitol xylosyltransferase 1)
- RYBP (RING1 and YY1 binding protein)
- SAT1 (spermidine/spermine N1-acetyltransferase 1)
- SELENOP (selenoprotein P)
- SERPINE2 (serpin family E member 2)
- SERPINI1 (serpin family I member 1)
- SLC6A8 (solute carrier family 6 member 8)
- SPAG4 (sperm associated antigen 4)
- SPINK2 (serine peptidase inhibitor Kazal type 2)
- SQSTM1 (sequestosome 1)
- STC2 (stanniocalcin 2)
- STK26 (serine/threonine kinase 26)
- SUCO (SUN domain containing ossification factor)
- TAX1BP1 (Tax1 binding protein 1)
- TBC1D31 (TBC1 domain family member 31)
- TENT5A (terminal nucleotidyltransferase 5A)
- TIPARP (TCDD inducible poly(ADP-ribose) polymerase)
- TKTL1 (transketolase like 1)
- TLE1 (TLE family member 1, transcriptional corepressor)
- TM7SF2 (transmembrane 7 superfamily member 2)
- TOR1A (torsin family 1 member A)
- TPP1 (tripeptidyl peptidase 1)
- TRIB2 (tribbles pseudokinase 2)
- TRPS1 (transcriptional repressor GATA binding 1)
- TSPAN13 (tetraspanin 13)
- TSPAN7 (tetraspanin 7)
- TUBA1A (tubulin alpha 1a)
- TUBB2A (tubulin beta 2A class IIa)
- UCHL1 (ubiquitin C-terminal hydrolase L1)
- VWA5A (von Willebrand factor A domain containing 5A)
- WIF1 (Wnt inhibitory factor 1)
- WNT5A (Wnt family member 5A)
- YPEL5 (yippee like 5)

Down-regulated or lower (117):
ABCE1, ACAT1, ADIRF, AEBP1, AK2, ANXA3, ARHGDIB, ATF1, BANF1, BLMH, C4BPA, CA1, CA12, CAPN2, CAST, CCN1, CDC25A, CFH, CHST15, CILP, COL10A1, COL5A1, DCN, DCTPP1, DDR1,
DPH2, DPYD, EFEMP1, EIF4A1, EIF4B, ENO1, EXOSC5, F12, FAM114A1, FBL, FBLN1, FGFR2, GOT2, GPD1L, HLF, HNRNPH3, HS3ST1, HSPB1, ICAM2, IFI16, IGHM, IGL, KCTD12, KDELR3, KRT13,
KRT4, KRT7, LGALS3BP, LIMCH1, MAK16, MAL, MCM5, METTL1, MRPL12, MRPL3, MRPS12, MRPS7, MRTO4, MYC, NAP1L1, NBL1, NME1, NOP16, NUP85, PA2G4, PAK4, PARP2, PCBD1, PDGFRA, PDGFRL,
PFAS, PIP, PLAAT4, PLAC8, POLE2, POU2AF1, PRKCD, PRMT5, PSMB8, PYCR1, S100A2, S100A6, S100A9, SCGB2A2, SDHB, SERPINE1, SLC12A8, SLC43A3, SORBS2, SORBS3, SORL1, SPDEF, SPON2, STRA13, SUCLG2,
SYNGR3, TACSTD2, TCERG1, TFF3, TIMM13, TMEM109, TMEM97, TPM1, TSPAN4, TSPAN8, TSPO, TTLL12, TUBB, TWF2, UBXN8, XBP1, ZBED2

Gene set: LJP005 SKBR3 24H-XMD16-144-10
